Organism: Homo sapiens
Source: Harmonizome dataset CMAP Signatures of Differentially Expressed Genes for Small Molecules
Set type: small molecule perturbation
Association: gene-small molecule associations by differential expression of gene following small molecule perturbation
Measurement: gene expression by microarray

Increased expression (97):
- ABCB6 (ATP binding cassette subfamily B member 6 (LAN blood group))
- ADAM5 (ADAM metallopeptidase domain 5 (pseudogene))
- ADAMTS13 (ADAM metallopeptidase with thrombospondin type 1 motif 13)
- AGO4 (argonaute RISC component 4)
- ALDOAP2 (ALDOA pseudogene 2)
- ALOX5AP (arachidonate 5-lipoxygenase activating protein)
- APBA1 (amyloid beta precursor protein binding family A member 1)
- ARHGEF10 (Rho guanine nucleotide exchange factor 10)
- ARVCF (ARVCF delta catenin family member)
- BAZ2A (bromodomain adjacent to zinc finger domain 2A)
- BGN (biglycan)
- C3orf18 (chromosome 3 open reading frame 18)
- CCDC198 (coiled-coil domain containing 198)
- CD6 (CD6 molecule)
- CHGB (chromogranin B)
- CHI3L1 (chitinase 3 like 1)
- CMKLR1 (chemerin chemokine-like receptor 1)
- COMT (catechol-O-methyltransferase)
- CPN2 (carboxypeptidase N subunit 2)
- CRISP2 (cysteine rich secretory protein 2)
- DESI2 (desumoylating isopeptidase 2)
- DMPK (DM1 protein kinase)
- EDNRA (endothelin receptor type A)
- EFNA3 (ephrin A3)
- ENPEP (glutamyl aminopeptidase)
- EPHA1 (EPH receptor A1)
- ERC2-IT1 (ERC2 intronic transcript 1)
- EXOSC1 (exosome component 1)
- FAM76A (family with sequence similarity 76 member A)
- FGF17 (fibroblast growth factor 17)
- FLRT2 (fibronectin leucine rich transmembrane protein 2)
- GLG1 (golgi glycoprotein 1)
- GLS (glutaminase)
- GPC1 (glypican 1)
- GRM3 (glutamate metabotropic receptor 3)
- GSTA3 (glutathione S-transferase alpha 3)
- HOMER3 (homer scaffold protein 3)
- HP1BP3 (heterochromatin protein 1 binding protein 3)
- HPSE2 (heparanase 2 (inactive))
- HYMAI (hydatidiform mole associated and imprinted)
- IFFO1 (intermediate filament family orphan 1)
- ING1 (inhibitor of growth family member 1)
- IQCK (IQ motif containing K)
- JAK2 (Janus kinase 2)
- KCND3 (potassium voltage-gated channel subfamily D member 3)
- KRT12 (keratin 12)
- L3MBTL1 (L3MBTL histone methyl-lysine binding protein 1)
- LAMC2 (laminin subunit gamma 2)
- LHX6 (LIM homeobox 6)
- MACIR (macrophage immunometabolism regulator)
- MATN1 (matrilin 1)
- MAX (MYC associated transcriptional regulator X)
- MMP3 (matrix metallopeptidase 3)
- MPO (myeloperoxidase)
- MR1 (major histocompatibility complex, class I-related)
- MST1 (macrophage stimulating 1)
- NRN1 (neuritin 1)
- OCA2 (OCA2 melanosomal transmembrane protein)
- PACRG (parkin coregulated)
- PDE4DIP (phosphodiesterase 4D interacting protein)
- PHLPP2 (PH domain and leucine rich repeat protein phosphatase 2)
- PIK3R4 (phosphoinositide-3-kinase regulatory subunit 4)
- POFUT1 (protein O-fucosyltransferase 1)
- PPP1R14D (protein phosphatase 1 regulatory inhibitor subunit 14D)
- PTGIS (prostaglandin I2 synthase)
- PTPN11 (protein tyrosine phosphatase non-receptor type 11)
- RELB (RELB proto-oncogene, NF-kB subunit)
- RGS12 (regulator of G protein signaling 12)
- RNF5 (ring finger protein 5)
- SATB2 (SATB homeobox 2)
- SBF1 (SET binding factor 1)
- SIGLEC1 (sialic acid binding Ig like lectin 1)
- SLC44A1 (solute carrier family 44 member 1)
- SNRPN (small nuclear ribonucleoprotein polypeptide N)
- SORBS1 (sorbin and SH3 domain containing 1)
- SPATA6 (spermatogenesis associated 6)
- SRPK2 (SRSF protein kinase 2)
- SYDE1 (synapse defective Rho GTPase activating protein 1)
- SYT13 (synaptotagmin 13)
- TAPBP (TAP binding protein)
- TESPA1 (thymocyte expressed, positive selection associated 1)
- TEX14 (testis expressed 14, intercellular bridge forming factor)
- THRB (thyroid hormone receptor beta)
- TLN1 (talin 1)
- TMEM242 (transmembrane protein 242)
- TMPRSS3 (transmembrane serine protease 3)
- TP63 (tumor protein p63)
- TRA (T cell receptor alpha locus)
- TSSK2 (testis specific serine kinase 2)
- UGT2B17 (UDP glucuronosyltransferase family 2 member B17)
- UTRN (utrophin)
- WIPI2 (WD repeat domain, phosphoinositide interacting 2)
- WNK1 (WNK lysine deficient protein kinase 1)
- YIPF4 (Yip1 domain family member 4)
- ZBTB39 (zinc finger and BTB domain containing 39)
- ZNF510 (zinc finger protein 510)
- ZNF646 (zinc finger protein 646)

Decreased expression (98):
ABLIM3, ACAD10, ACTR3B, ADGRA3, ADGRG2, AMT, ANKZF1, ARR3, ASH1L, B3GALT4, BAG4, BBS7, BIRC7, CACNG1, CASD1, CCDC9, CCZ1B, CDH10, CDKN2AIP, CHEK2, CHST10, CIAO3, CLDND1, CNNM1, COMMD10,
COX6A2, CRYZL1, CYP4F11, DAPP1, DNAJC28, EAF2, FAAH, FAM131A, FAN1, FBRS, FBXL6, GADD45G, GALK1, GAR1, GPR87, GRPR, GTF2A1, GTF2I, H4C6, HLA-DRB1, ITGA2, KCNF1, KCNN4, KCNS1, KIFAP3,
LAMP3, LCP1, LINC03124, LYRM9, MAFB, MBTPS2, MTMR12, MTNAP1, MTSS2, MYO1D, NBEAL2, NIPAL2, NMU, NUDT18, PAIP2B, PCDHB3, PDE6B, RAB11FIP5, RARS1, RNF122, SCN10A, SCPEP1, SCYL2, SEMA4D, SLC16A6,
SLC19A2, SLC20A2, STAG3L4, TEX30, TM7SF3, TPRA1, TRAPPC13, TSPAN2, TSSC4, TTC4, TTLL1, TUBG2, TWSG1, USP18, USP5, ZBTB22, ZFHX2, ZNF219, ZNF35, ZNF492, ZNF74, ZNF862, ZSCAN26

Gene set: gliquidone-6505
